# Silodosin_KATO III

Organism: Homo sapiens
Source: Harmonizome dataset Tahoe Therapeutics Tahoe 100M Perturbation Atlas
Set type: drug perturbation
Association: gene-drug perturbation associations by differential expression of gene following drug perturbation
Measurement: gene expression by RNA-seq

Silodosin perturbation in KATO III cell line (Tahoe Therapeutics)

Increased expression (100):
- HSP90AA1 (heat shock protein 90 alpha family class A member 1)
- HYOU1 (hypoxia up-regulated 1)
- HSP90B1 (heat shock protein 90 beta family member 1)
- MBNL2 (muscleblind like splicing regulator 2)
- HSP90AB1 (heat shock protein 90 alpha family class B member 1)
- GOLGA4 (golgin A4)
- TES (testin LIM domain protein)
- PCBP2 (poly(rC) binding protein 2)
- FTH1 (ferritin heavy chain 1)
- AKAP9 (A-kinase anchoring protein 9)
- TMF1 (TATA element modulatory factor 1)
- FNDC3B (fibronectin type III domain containing 3B)
- VEGFA (vascular endothelial growth factor A)
- APLP2 (amyloid beta precursor like protein 2)
- POTEF (POTE ankyrin domain family member F)
- SNX13 (sorting nexin 13)
- ANLN (anillin, actin binding protein)
- ESRP1 (epithelial splicing regulatory protein 1)
- SLC2A1 (solute carrier family 2 member 1)
- TOP2A (DNA topoisomerase II alpha)
- DSTN (destrin, actin depolymerizing factor)
- ARF4 (ARF GTPase 4)
- UBA6 (ubiquitin like modifier activating enzyme 6)
- MYH9 (myosin heavy chain 9)
- GPRC5A (G protein-coupled receptor class C group 5 member A)
- PTEN (phosphatase and tensin homolog)
- KDM2A (lysine demethylase 2A)
- FAM13A (family with sequence similarity 13 member A)
- KDM6A (lysine demethylase 6A)
- ATXN1 (ataxin 1)
- KIDINS220 (kinase D interacting substrate 220)
- PDIA6 (protein disulfide isomerase family A member 6)
- PPP1R15A (protein phosphatase 1 regulatory subunit 15A)
- DNAJC3 (DnaJ heat shock protein family (Hsp40) member C3)
- AGAP1 (ArfGAP with GTPase domain, ankyrin repeat and PH domain 1)
- RNF145 (ring finger protein 145)
- ERO1A (endoplasmic reticulum oxidoreductase 1 alpha)
- AVL9 (AVL9 cell migration associated)
- CDK19 (cyclin dependent kinase 19)
- P4HB (prolyl 4-hydroxylase subunit beta)
- CLTC (clathrin heavy chain)
- DNAJB11 (DnaJ heat shock protein family (Hsp40) member B11)
- TXNIP (thioredoxin interacting protein)
- CTNNA1 (catenin alpha 1)
- TPX2 (TPX2 microtubule nucleation factor)
- ZNF148 (zinc finger protein 148)
- RPS2 (ribosomal protein S2)
- KMT2E (lysine methyltransferase 2E (inactive))
- RNASE1 (ribonuclease A family member 1, pancreatic)
- KTN1 (kinectin 1)
- CLDN7 (claudin 7)
- PCM1 (pericentriolar material 1)
- CEMIP (cell migration inducing hyaluronidase 1)
- TCEA1 (transcription elongation factor A1)
- USP9X (ubiquitin specific peptidase 9 X-linked)
- SRP54 (signal recognition particle 54)
- XPO1 (exportin 1)
- PABPC1 (poly(A) binding protein cytoplasmic 1)
- ENO1 (enolase 1)
- SLCO1B3 (solute carrier organic anion transporter family member 1B3)
- C1GALT1 (core 1 synthase, glycoprotein-N-acetylgalactosamine 3-beta-galactosyltransferase 1)
- EIF4B (eukaryotic translation initiation factor 4B)
- PHC3 (polyhomeotic homolog 3)
- ADAM10 (ADAM metallopeptidase domain 10)
- HKDC1 (hexokinase domain containing 1)
- ATRX (ATRX chromatin remodeler)
- NFE2L1 (NFE2 like bZIP transcription factor 1)
- COG5 (component of oligomeric golgi complex 5)
- HERPUD1 (homocysteine inducible ER protein with ubiquitin like domain 1)
- SRRM2 (serine/arginine repetitive matrix 2)
- BCL2L1 (BCL2 like 1)
- RB1CC1 (RB1 inducible coiled-coil 1)
- MAML2 (mastermind like transcriptional coactivator 2)
- KIF16B (kinesin family member 16B)
- GOLGB1 (golgin B1)
- TPM3 (tropomyosin 3)
- ALPK1 (alpha kinase 1)
- BIRC6 (baculoviral IAP repeat containing 6)
- AUTS2 (activator of transcription and developmental regulator AUTS2)
- DDX60 (DExD/H-box helicase 60)
- SREK1 (splicing regulatory glutamic acid and lysine rich protein 1)
- SPCS2 (signal peptidase complex subunit 2)
- HNRNPA1 (heterogeneous nuclear ribonucleoprotein A1)
- PGM3 (phosphoglucomutase 3)
- ITCH (itchy E3 ubiquitin protein ligase)
- NCKAP1 (NCK associated protein 1)
- RAB6A (RAB6A, member RAS oncogene family)
- CCNY (cyclin Y)
- SMC3 (structural maintenance of chromosomes 3)
- DSPP (dentin sialophosphoprotein)
- GCLC (glutamate-cysteine ligase catalytic subunit)
- RARS1 (arginyl-tRNA synthetase 1)
- ZFAND3 (zinc finger AN1-type containing 3)
- NBAS (NBAS subunit of NRZ tethering complex)
- PNN (pinin, desmosome associated protein)
- SEC23B (SEC23 homolog B, COPII component)
- LRCH1 (leucine rich repeats and calponin homology domain containing 1)
- PGK1 (phosphoglycerate kinase 1)
- FAM91A1 (family with sequence similarity 91 member A1)
- SEC16A (SEC16 homolog A, endoplasmic reticulum export factor)

Decreased expression (100):
- FGFR2 (fibroblast growth factor receptor 2)
- CEACAM5 (CEA cell adhesion molecule 5)
- LMO7 (LIM domain 7)
- TPT1 (tumor protein, translationally-controlled 1)
- HSPA5 (heat shock protein family A (Hsp70) member 5)
- GMDS (GDP-mannose 4,6-dehydratase)
- CEACAM6 (CEA cell adhesion molecule 6)
- GAPDH (glyceraldehyde-3-phosphate dehydrogenase)
- CD55 (CD55 molecule (Cromer blood group))
- EMP1 (epithelial membrane protein 1)
- TMC5 (transmembrane channel like 5)
- TMSB10 (thymosin beta 10)
- ANXA2 (annexin A2)
- LOC102724023 (glutamine amidotransferase class 1 domain containing 3B)
- S100A10 (S100 calcium binding protein A10)
- KRT8 (keratin 8)
- FTL (ferritin light chain)
- TM4SF1 (transmembrane 4 L six family member 1)
- PTPRK (protein tyrosine phosphatase receptor type K)
- MYO1E (myosin IE)
- ATP1B1 (ATPase Na+/K+ transporting subunit beta 1)
- ACTN4 (actinin alpha 4)
- WDR45B (WD repeat domain 45B)
- ATF7IP2 (activating transcription factor 7 interacting protein 2)
- TNFRSF21 (TNF receptor superfamily member 21)
- CD2AP (CD2 associated protein)
- SCD (stearoyl-CoA desaturase)
- CTNNB1 (catenin beta 1)
- DDX5 (DEAD-box helicase 5)
- RNF213 (ring finger protein 213)
- RUNX1 (RUNX family transcription factor 1)
- MCU (mitochondrial calcium uniporter)
- HLA-C (major histocompatibility complex, class I, C)
- HLA-E (major histocompatibility complex, class I, E)
- IER3 (immediate early response 3)
- LAMA4 (laminin subunit alpha 4)
- RPL35A (ribosomal protein L35a)
- LLGL2 (LLGL scribble cell polarity complex component 2)
- AGR2 (anterior gradient 2, protein disulphide isomerase family member)
- B2M (beta-2-microglobulin)
- ACTG1 (actin gamma 1)
- PTMA (prothymosin alpha)
- CUX1 (cut like homeobox 1)
- PCSK5 (proprotein convertase subtilisin/kexin type 5)
- EPCAM (epithelial cell adhesion molecule)
- RRBP1 (ribosome binding protein 1)
- NEDD4L (NEDD4 like E3 ubiquitin protein ligase)
- RPS25 (ribosomal protein S25)
- HLA-A (major histocompatibility complex, class I, A)
- SULF2 (sulfatase 2)
- KLF6 (KLF transcription factor 6)
- XAF1 (XIAP associated factor 1)
- RPS24 (ribosomal protein S24)
- TJP1 (tight junction protein 1)
- UBB (ubiquitin B)
- BAIAP2L1 (BAR/IMD domain containing adaptor protein 2 like 1)
- SLC38A2 (solute carrier family 38 member 2)
- H1-0 (H1.0 linker histone)
- FRMD5 (FERM domain containing 5)
- ST14 (ST14 transmembrane serine protease matriptase)
- CDK6 (cyclin dependent kinase 6)
- SPTBN1 (spectrin beta, non-erythrocytic 1)
- RPL23 (ribosomal protein L23)
- YWHAB (tyrosine 3-monooxygenase/tryptophan 5-monooxygenase activation protein beta)
- NCOA7 (nuclear receptor coactivator 7)
- GNAS (GNAS complex locus)
- SHROOM3 (shroom family member 3)
- S100A11 (S100 calcium binding protein A11)
- RPL36A (ribosomal protein L36a)
- NPSR1 (neuropeptide S receptor 1)
- SH3RF1 (SH3 domain containing ring finger 1)
- ELF3 (E74 like ETS transcription factor 3)
- SLC38A1 (solute carrier family 38 member 1)
- FUS (FUS DNA/RNA binding protein)
- SP100 (SP100 nuclear body protein)
- RPS6 (ribosomal protein S6)
- WSB1 (WD repeat and SOCS box containing 1)
- RPL34 (ribosomal protein L34)
- MUC13 (mucin 13, cell surface associated)
- RPL12 (ribosomal protein L12)
- POF1B (POF1B actin binding protein)
- RAB7A (RAB7A, member RAS oncogene family)
- RPL8 (ribosomal protein L8)
- GNB1 (G protein subunit beta 1)
- SIK3 (SIK family kinase 3)
- GPX2 (glutathione peroxidase 2)
- LPP (LIM domain containing preferred translocation partner in lipoma)
- ATF5 (activating transcription factor 5)
- CYSTM1 (cysteine rich transmembrane module containing 1)
- GPHN (gephyrin)
- PARP14 (poly(ADP-ribose) polymerase family member 14)
- SLC20A2 (solute carrier family 20 member 2)
- IFI6 (interferon alpha inducible protein 6)
- IFI27 (interferon alpha inducible protein 27)
- ARL6IP1 (ARL6 interacting reticulophagy regulator 1)
- HMGB1 (high mobility group box 1)
- RPL19 (ribosomal protein L19)
- RPS27A (ribosomal protein S27a)
- STAU1 (staufen double-stranded RNA binding protein 1)
- EIF1 (eukaryotic translation initiation factor 1)
